Perturbed factor: Kmt2d (DataSet_11_290)
Species: Mus musculus
Database: KnockTF
Method: differential expression after knockdown or knockout of a transcription factor or cofactor; direction is not given

Most changed genes, in the source's order (200):
Rhox4b, Vmn2r42, Igsf9b, Myh13, Ablim2, Lpo, Sis, Tmem178, Rhox4e, Celf6, Cacng3, Nrgn, Adamts16, Slitrk6, Serpinb10, Mycbpap, Cr2, Gm15217, Boll, Slc28a2, Col2a1, Bglap2, Slc6a12, Slc67a1, Jph3,
Elavl4, Gm6682, Ggt5, Lgals7, Traf1, Stox1, Cldn18, Slc17a1, Lrat, Myt1, Slc22a30, Tex35, Gpr21, Slc25a34, Scg2, Foxd2, Arhgap8, Icos, Sucnr1, Adora1, Slc35d3, Igsf21, Ntm, Qrich2, Krt36,
Slc9a3, Dmkn, Vmn2r-ps54, Phactr3, Cyp2ab1, Lrrc66, Pde9a, Pkp3, Trim30b, Fer1l4, Cox6b2, 1700012B09Rik, Arap2, Kcne1, Scg3, Itgad, Skint7, Golt1a, Chgb, Lct, Cacna2d2, Acot4, Sult2b1, Dntt, Capn3,
Acvr1c, Pclo, Igf2, Prss57, Tppp, Krt76, Acan, Serpina3g, Chrnd, Dio1, Col17a1, Sgca, Wdhd1, Morn3, B3gnt3, Kcnt1, Sim1, Shisa6, Duox2, Cpvl, Hk3, Gng7, Sh3tc1, Dppa2, Ms4a4c,
Gpr15, Nefm, Amph, Trpm1, Mpl, Opn5, Bin2, Foxn1, Adcyap1r1, Slco1b2, Ntrk1, Ctse, Gulo, Gucy1b2, B3galt5, Leap2, Dennd1c, Nxph1, Popdc1, Rdh9, Cd74, Plcb2, Agmat, Cxcl3, Ampd1,
Cdh23, Papln, Crb1, Gm4297, Ttll6, Cckar, Pagr1a, Dpysl5, Tmem239, Cd200r1, Gjc2, Rpl34-ps1, Muc2, AU018091, Inmt, St8sia6, Tmem184a, Ccdc13, Kcnc4, Scg5, Abhd12b, Mrc1, Nfasc, Abcb11, 4930474N05Rik,
Naip6, Gm13290, Gm3336, Ly6f, Gm5901, H3f5, Gbp4, Fmn2, Slc4a1, 1700029H14Rik, Slco1a4, Fstl4, Capn9, 1810065E05Rik, Krtap2-20, Sorcs1, Cxcl13, Tlx2, Grb7, Angptl1, Zfp389, Cyp2j5, Scn4a, Obscn, D7Ertd443e,
Tbxa2r, Ngef, Kcnq4, Slc18a1, Blnk, Pik3cg, Slfn5, Gpr61, Prss56, Barx2, Pla2g2a, Tmprss2, Snx20, Stk32b, Ildr1, Gm8369, Krtap4-2, Nek10, Crybb3, Cd180, Pkd1l2, Apoc1, Tinag, Dao, Asb11
